BUD31
Homo sapiens, CM4AI KOLF21J CRISPRi Gene Perturbation Atlas, Harmonizome

Up-regulated genes (248):
A1CF, AASS, ABCC11, ACSF2, ADAMDEC1, AFAP1L2, AGAP6, AGBL4, AMN, ANKK1, ANKRD65, APOA5, APOBEC3H, APOH, APOL6, ARHGAP15, ARHGEF16, B3GNT6, B4GALNT3, BATF2, BCO1, BICC1, BMP3, C9orf43, CABCOCO1,
CACNG6, CALHM2, CAMK2A, CCDC83, CCDC92, CCL5, CCT6A, CD248, CD300A, CD96, CDH5, CDH6, CDKN2A, CEP104, CFAP47, CGA, CHAD, CHADL, CIDEB, CIMIP2B, CLDN16, CLIC5, CNR1, CNTN6, CPN1,
CREB3, CRHR1, CRYAA, CRYBA4, CRYGB, CSAG3, CSDC2, CSNK2A3, CST1, CTAGE9, DDX4, DEFB124, DGKG, DIO3, DPRX, DPYSL4, DRC7, DYDC1, EDN1, EIF4EBP3, EMC2, ENDOD1, EPHA3, ERFL, F2RL2,
F5, FAM177B, FAM186A, FAM86B2, FCER1G, FGF23, FGL1, FRK, GADD45A, GAL3ST2, GARIN6, GATA5, GIMAP2, GIMAP4, GJA4, GJB2, GLOD5, GLS, GLYATL3, GM2A, GOLGA6D, GPD1, GPR146, GYPB, H2AC1,
HBA2, HHEX, HHIPL1, HRH4, IL17B, IL23R, IL25, ILDR2, IQCM, ITIH2, KCNA7, KCTD4, KLC1, KY, LHX5, LIPC, LOC124900192, LPIN1, LRRC15, LRRC38, LRRC71, MARCOL, MBLAC1, MEIS1, MICAL2,
MIS12, MMS19, MPL, MRS2, MS4A15, MSANTD2, MYL3, MYL7, NBR1, NCK1, NHSL2, NIPSNAP3B, NLRC4, NPB, NR5A1, NUP54, NUTM2D, NXPH4, OASL, OR52H1, OR52N5, OR56B1, OSTM1, PARP16, PASD1,
PCDHA6, PDE6D, PDE9A, PDGFC, PDYN, PEAR1, PFN4, PHOSPHO1, PHOX2A, PIH1D2, PIK3R6, PNPLA1, POTEF, POU5F1, PPRC1, PROKR1, PRRT4, PRSS38, PSD2, PTH1R, PTPN22, RAD51AP2, RAD9B, RAE1, RBBP8NL,
REP15, ROPN1L, RPL7A, SAXO6, SCGB3A1, SCGN, SEC11A, SEC14L3, SEMA6C, SEPTIN14, SHOX, SIRPB1, SLC10A4, SLC1A6, SLC22A25, SLC25A6, SLC35B1, SLC41A2, SLC44A5, SLC45A2, SLC46A2, SLC4A8, SLC5A1, SLC7A9, SLCO2B1,
SOSTDC1, SP140L, SPACA1, SPATA22, SPDYE9, SPINK6, SPINT3, SPMIP3, SPN, SPRR2A, SPRR2F, SRL, STMND1, STT3A, SYCE3, TAS2R43, TBXT, TCF21, TCIRG1, TDRP, TEKTL1, TEX101, TEX19, TEX52, TFPI,
TLR7, TMEM100, TMEM132E, TMEM150B, TMEM217, TMEM266, TNS2, TNS4, TRIAP1, TRIM72, TRPC7, TRPM1, TRPM2, TSPAN3, TSPAN32, UAP1L1, USP50, VPS26B, VSTM5, VXN, WDFY4, ZFYVE26, ZZZ3
